Organism: Mus musculus
Source: Enrichr library Gene Perturbations from GEO
Set type: genes differentially expressed after knockdown, knockout, mutation or overexpression of the named gene
Resource: http://www.ncbi.nlm.nih.gov/geo/

Up-regulated or higher (279):
Rpl4, Bach2, Cd3d, Cers5, Cox6a1, Myb, Eef1d, Dhrs11, Pcna, Hmbs, Igkv6-25, Aldh1a1, Ccnd3, Hvcn1, Gstm5, Cct5, Gclm, LOC100504949, Mcm5, Cd79b, Slc25a37, Gypa, Rrm2, Prdx3, Anapc13,
Cdr2, Anp32b, Dmtn, Birc5, Trim10, Gm12508, Snca, H3f3a, Gm6788, Rrm1, Mgst3, H2ac23, C1qtnf12, Psmb7, Tmem14c, Atp5f1c, Isg15, Mcm7, Ubc, Rpl37rt, Alad, Hnrnpc, Rhd, Stard10, Rps27l,
Cd24a, Ubb-ps, Oaz1-ps, Gypc, Cox5b, Trir, Pdzk1ip1, LOC433053, Cyb5a, Alas2, Tent5c, Ghitm, Snrpg, Rps14, Igkv8-30, Snx3, Tipin, Bsg, Impdh2, Ralbp1, Slbp, LOC381765, Cox6c, Cldn13, Dek,
Ighg, Ifrd2, Adamdec1, Uros, Rps27rt, Gpx4, E2f8, Gata1, Gfi1b, Isg20, Tspan33, Ube2s, Calm2, Hemgn, Slpi, Rsad2, Gpbp1, Rpl26, Slc38a5, Klf1, Gpx1, Naca, Tspo2, C1qbp, Plaat3,
Tubb5, Trim59, Lmo2, Fkbp8, Ube2c, Aqp1, Icam4, Hmgb3, Rps26, Rpl36a, Hpf1, Igh-VJ558, Paip2, Stmn1, Hagh, Tuba4a, Fen1, Coxfa4, Zfpm1, Cks1b, Mki67, Kpna2, Igkv6-14, Tcp1, Ca2,
C1qa, Rhag, Creg1, Ppp1r15a, Ighm, Ranbp10, Hsp90aa1, Phf5a, Fau, Marchf2, Ahsp, GM6453, Isca2, Irf7, Prdx2, Mycn, Erdr1x, Ndufa3, Stmp1, Fam117a, Tuba1b, Fhdc1, Kel, Epb41, Hmgb2,
Bcl2, Atp5if1, LOC100044627, Trav9d-3, Bud31, Tfrc, Mcm2, Tal1, Cmas, Chchd10, Bnip3l, Ighg2b, Abcg2, St6gal1, Adipor1, Rbm38, Iglv1, Igkv6-15, Cks2, Dnajb1, Slc4a1, Marchf5, Atp5f1a, Dynll1, Fech,
Lig1, Gimap4, Ift140, Ppp1cc, Isca1, Xpo7, Cd47, Btg2, Ccl5, Odc1, Rpl19, Ly6c1, Cpox, Igkv15-103, Ighg3, Gpsm2, Selenop, Psca, Ran, Ubac1, Pnp, Mylip, Mkrn1, Pnp2, Bpgm,
Ca1, Ppib, Mcm6, Cxcr4, Icam2, Apeh, Supt4b, Igkv6-20, Rpl28, H2-Aa, Ces2g, Ucp2, Igkv6-23, Minpp1, Rps3, Rpl14-ps1, Top2a, Ighg1, Ermap, Ccna2, Oaz1, Ccnb2, Smc4, Snrpe, Igkv12-46,
Rps7, C1qc, Ncapg2, Fth1, Atp5mk, Spta1, Urod, Rps24, H3f5, Atp5f1b, Hebp1, Sec61g, Tma7, H2-T23, LOC665506, Arhgef18, Tprg1l, Tmcc2, Blvrb, Sdhb, Rps17, Nt5c3, Sumo2, Cdk1, Ppm1g,
Ybx3, Atp5pd, Ctse, Lbr, Inhca, Jchain, Pigq, Epor, Igkc, Rpl35, Ypel3, Metap2, Asns, Nfe2, Slc25a51, Atp5pf, Ppox, B2m, Acp5, Cr1l, C1qb, Slc16a1, Dnajc9, Ank1, Smc2,
Gm10269, Pabpc4, H2az1, Igkv4-72

Down-regulated or lower (321):
1200015M12Rik 1200016E24RIK 3930401B19Rik 6720475J19Rik Acta2 Actb Actg1 Actr2 Actr3 Adgre5 Alox5ap Amy2a4 Anxa1 Anxa2 Anxa5 Arhgdia Arhgef1 Arl6ip5 Arpc1b Arpc2 Arpc3 Arpc4 Arpc5 Asah1 Atp5mc3
AY036118 Bcl9l Bgn Blk C3 C4b Cald1 Calm1 Capzb Cavin3 Ccl19 Ccl21a Ccl6 Ccn2 Ccnd1 Ccnd2 Ccnl1 Ccr6 Cd180 Cd300lf Cd37 Cd44 Cd52 Cd5l Cd72
Cd74 Cd79a Cfl1 Chil3 Ckb Clec2d Clec4d Clec4n Clic1 Clu Cnn2 Coch Col1a2 Col4a1 Col4a2 Copa Coro1a Crip1 Csrp1 Cst3 Ctla2a Ctsc Ctsd Ctss Ctsz
Cxcl12 Cxcl13 Cxcr5 Cyba Cyp1b1 Cyrib D1Ertd75e Dcn Ddx6 Cr2 Dstn Dtx1 Dync1h1 E430024C06RIK Eef1a1 Eef1b2 Eef2 Efhd2 Eif4a2 Eif5a Enpp2 Evi2b F13a1 F2r Fam111a
Fcer1g Ffar2 Fgd2 Flna Flot1 Fn1 Fus Fxyd5 Gar1 Gbp3 Gdpd2 Gja1 Gm16374 GM19558 Gm2710 Gm2a Gm3579 Gm4076 Gm5526 Gnai2 Gnb2 Gng10 Gng11 Gpi1 Gpsm3
Gpx3 Grn Gsn Gzma H2-Eb1 Hba-a2 Hck Hcls1 Hcst Hexa Hmgcl Hmox1 Hp Hsp90ab1 Hspb1 Htra1 Icam1 Id2 Ifi211 Ifi30 Ifitm1 Ifitm2 Ifitm3 Ifitm6 Ifngr1
Igfbp3 Igfbp4 Igfbp7 Iqgap1 Irf8 Itgax Itgb2 Itm2c Itpr3 Klf2 Lamp1 Laptm5 Lcn2 Ldha Lgals1 Lgals3 Lilrb4a Limd2 LOC100503721 LOC100505088 LOC630855 Lrg1 Lrrk2 Lsp1 Ltb
Ly6d Lyz1 Lyz2 Macroh2a1 Malat1 Man2a1 Marcks Marco Mcl1 Mfge8 Mgp Mmp8 Mndal Ms4a1 Ms4a6c Msn Msrb1 Psap Myadm Mycbp2 Myd88 Myh9 Myl6 Myl9 Myo1g
Naaa Napsa Nckap1l Neat1 Nfkb1 Nme2 Npc2 Nrros Palld Pdia4 Pfn1 Pgam1 Pgk1 Pgls Pik3r2 Pip4k2a Pira1 Pkm Pla2g2d Plac8 Plaur Plbd1 Pld4 Plk2 Plpp3
Plvap Ppp1r18 Prpsap2 Prr13 Psme2 Ptp4a2 Ptpn1 Ptprc Rac2 Rbm3 Rbms1 Rhob Rnh1 Rpl10a Rpl34 Rpl35a Rpl37a Rpl39 Rplp1 Rplp2 Rpn1 Rps15 Rps15a Rps19 Rps20
Rps21 Rps27a Rps8 S100a11 S100a4 S100a6 S100a8 S100a9 Sash3 Sat1 Scand1 Scarb2 Selenow Selplg Sema4a Septin2 Septin9 Serpina3g Serping1 Skap2 Slc40a1 Slfn4 Smoc2 Snx17 Sparc
Spi1 Spib Sptbn1 Srsf5 Stab2 Stk10 Syngr2 Tagln Tagln2 Taldo1 Tgfb1 Tgfbi Tgm2 Themis2 Timp2 Timp3 Tkt Tmem176a Tmem176b Tmsb10 Tmsb4x Tnfrsf1a Tomm34 Tomm6 Lcp1
Tpd52 Tpm3 Tpm4 Tpt1 Tsc22d1 Tspan4 Tspan9 Tuba1a Tyrobp Ube2n Unc93b1 Vasp Vcp Vim Wdr1 Wfdc21 Wipf1 Ybx1 Zdhhc8 Zeb2 Zyx

Set: Bcl2 OE mouse GSE5811 sample 2586
Study: GSE5811
